Organism: Mus musculus
Source: Enrichr library SysMyo Muscle Gene Sets
Set type: genes differentially expressed in disease samples or models against controls
Resource: http://sys-myo.rhcloud.com/

Up-regulated or higher (148):
Kctd6, Amy1, Hs3st5, Srgn, Gpr4, Xiap, Gck, Cd300lg, Btnl9, Gimap9, Ect2, Gpr19, 4732440D04Rik, Arhgap9, Slc25a47, Dus2, Arhgap11a, Fam43a, Pnrc1, Aqp8, Fbxl12os, Rbm3, Gm15122, E2f8, Trappc11,
Scn4b, Rbp7, Mrpl41, Ctsl, Prickle2, Serinc2, Susd1, Hamp2, Btg2, Sdcbp2, Plcd1, Cage1, Nln, Gm15743, Depdc7, Col4a2, Arg1, Ddit3, S100a1, Mob3c, Kctd12, Ppfia1, Msrb1, Heca, Rflnb,
Spsb1, Twf2, Mpzl3, Bcl10, Adgrl4, Osbp2, Cdk5r1, Adcy4, BC005537, Wdr70, Trim17, Gdf15, BC022687, Jup, Impact, Esrrg, Srp9, Spats1, Rhd, Ptger4, Hmgcr, Ankrd2, Ephb3, Ano10, Eng,
Slc41a3, Chgb, Nhp2, Gsto2, Togaram2, Gm17767, Pvt1, Ahr, Adamts1, Mgll, Rnf19b, Zswim6, Adora2a, Zfp189, Med19, Dhrs3, Mad2l1bp, AA415398, Cmtm8, Crlf2, Nfil3, Xrcc3, Metrnl, Hapstr1, Psmb10,
Lpar6, Trim63, Nr4a3, Arl4c, Bcar1, Rnd3, Pola2, Slc20a1, Cnksr2, H2bc6, AA986860, Dct, Lrrc27, Ints4, Tmem140, Aldh3b3, Gch1, Sh3bp4, Elovl5, Mat1a, Zc3h6, Defb19, Bhlhe40, Zfhx2, Zfand5,
Zng1, Gclc, Git1, Dynll1, Dusp1, Myh7, Cmtm3, Apold1, Reps1, Lipg, Inca1, 2900009J06Rik, Slc26a7, Lzts1, Icam2, Aqp7, Mpv17l2, Shld1, Gnb3, Tmem144, Bach1, Crb1, Nabp1

Gene set: MGS1283 Murine heart pan PPAR agonist 6mgkg v untreated GSE31561
Study: GSE31561
